Organism: Homo sapiens
Source: Enrichr library HDSigDB Human 2021
Set type: gene signatures collected for Huntington's disease research
Resource: https://www.hdinhd.org/

Genes (573):
NME1, NDUFB6, PSMC4, DUT, SMN2, TXN, ZFAND6, PSME1, SMNDC1, FAM219B, NHP2, COX5B, S100A13, MRPL13, PSMD13, SUMO3, ATP6V1G1, PDCD2, PRNP, RNF7, LEPROT, YKT6, TRAPPC3, SMIM26, RER1,
LSM10, WDR1, BPGM, EI24, NDUFS2, EIF3H, RTL8A, SERPINE2, PSMB2, CNPY2, CSNK2B, GTF3C6, RTRAF, FNTA, RHOA, GABARAPL3, ATP5MJ, MTRES1, DBI, SQSTM1, EIF3D, FRG1, MAGOH, CHMP2A, RPL7,
KCTD2, MRPL15, DNAJC9, EIF2S2, ACTB, CDIP1, TAF11, FAM241B, TUBB4B, CTSB, MRPL27, TM2D3, PQBP1, COX6B1, PEBP1, SRP14, ERH, SDHC, NOP10, EIF3F, VHL, SH3BGRL3, RPL4, RPL37, LAPTM4B,
VAMP2, RPL32, GSTP1, NDUFB5, MRPS33, CLP1, GOLGA7, NAXE, GSTM3, UBC, TIMM8B, ATP5PF, CEP20, GNAS, EIF5AL1, BCKDHB, TXNDC12, MIEN1, DGAT2, RPL36AL, WRNIP1, NDUFA10, TMEM14C, SF3B6, ISCA2,
SURF1, STX8, ME1, NDUFA3, GRPEL1, TRAPPC4, ZMAT2, SSU72, SDF2, CYCS, MRPL30, CIAO2A, TMEM41B, ELL3, ZNHIT3, RPA3, TXNDC15, RNF181, SCP2, PINX1, IDH3G, GATAD1, RBM17, PFDN1, DYNC1I2,
MRPS30, NEDD8, JTB, TOMM5, RPS3, BAG1, PRPF19, ORC6, MRPL48, TBCA, GRB14, TMEM158, MAPK3, RPS28, THY1, TMEM50A, DLEU7, SEM1, PTPMT1, ZCRB1, H3-5, TUBB2A, BEX4, FAM216A, MICOS13,
PRDX1, CLTA, NDUFB4, ENOPH1, EID2, CFAP298, COMMD7, SYP, UTP23, GDE1, JMJD8, MRFAP1L1, JAGN1, UPF3A, MRPL57, POLR1D, MRPS21, NTAN1, FOXG1, LSM6, SNF8, MORN4, RPS25, MTLN, VMA22,
ARL8A, ADK, RTL8C, ERG28, MRPL44, PDCL3, PFDN6, SELENOS, GNG13, TMED2, METTL9, POLE4, ATP5PO, PDE6D, SEC13, ATP5F1C, YEATS4, SMN1, DHDDS, MRPL40, CHCHD2, EEF1A1, PSMA7, LAMP1, ACAT2,
SGCE, FKBP1A, PSMB4, BOD1, COQ10A, TIMM10, PTER, ARPC3, MRPL20, CREG1, FBXO6, MRPL10, AIMP1, RPL23, NDUFC2, DERL1, SEC11C, MRPL33, CAPZB, IFTAP, S100A1, GTF2H5, VTI1B, MTCH2, RPS4X,
RCHY1, TXNDC17, SRA1, NABP2, SRP19, COA3, DHRS7B, NDUFC2-KCTD14, PPP1R2P1, HDGF, XTBD1, TUSC1, SH3GL3, MRPL11, HNRNPA0, PRELID3B, TMEM14DP, ATP5PD, PLPP1, ZNF622, NDUFAF2, ADH5, PET100, IDH3B, ATP6V1F,
TMA7, ATP6V0D1, NSMCE3, BABAM2, BMERB1, PIP4P1, TAGLN3, VMA12, CSTB, AP4S1, CFAP20, AIMP2, BEX2, HSDL1, COXFA4, ATP5MK, YARS2, UFC1, SARAF, TAF15, NSMCE4A, CDO1, EIF4A1, TRMT11, SUMO2,
UQCRH, F8A3, RANBP1, MDP1, POLR2G, LIN52, SNRPA1, COQ2, SPOP, TSEN15, ATP6V0E2, ACOT7, RTL8B, KDELR2, PSMB6, CAPNS1, ATP6V1G2, IRAK1BP1, SCAMP5, POLR2M, EIF3I, SEC61A2, GTF2F2, DNAJC8, SNAPC5,
CHCHD2P9, KCMF1, SBDS, GLO1, PANTR1, ZNF32, PDCD6, CYB5A, SWI5, SNRPD2, PARL, CHCHD1, ATP5ME, TMEM14B, NDUFC1, RPL36A, FKBP1C, SNAP47, TRAPPC2L, SNRNP27, MPDU1, UBL5, PPP1R2, CLPX, MRPS23,
EVL, EIF1, SRSF2, BCAP31, HSPE1, CISD1, MRPL42, TCEAL3, ARL3, PSMB5, LMO4, FABP5, FAM174A, EIF3L, ISCU, GAS5, FABP5P3, BTF3, EMC6, PSME3IP1, NDUFB3, NFU1, STOML2, NBDY, ATP5PB,
FAM50A, PSMD4, SOD1, MED31, TOMM22, TSPAN3, COX6C, PEA15, GORASP2, CFL1, DPCD, COX7B, OAZ1, RPS18, MEA1, SLC35B1, SELENOF, TAF13, GSTO1, AUH, TCEAL5, COX5A, NUDT13, DNAJB6, HAGH,
EIF5A, PRDX4, ACOT13, TRAPPC1, BOD1L2, STMN1, ATP5MF, KLHDC9, MRPL32, ARPC5L, NPM3, PACRG, YWHAZ, CEBPZOS, ELOF1, TIMM22, ARL2BP, PSMB1, SDHAF1, NDUFA1, RPL17, GPN1, FANCF, PSMD8, ADI1,
H3-3A, TUBA1B, DPY30, PFDN5, LDHB, EEF1B2, THUMPD3-AS1, HEBP1, UAP1L1, CYB5R3, RPL21, COX7A2P2, TUBB2B, NTPCR, HYPK, NME7, NUTF2, RPL22L1, CLPTM1L, RPS11, PFDN4, CTXN2, HINT1, NDUFA5, PIGX,
SNU13, CWC15, SLIRP, ODC1, PDCD5, GINS4, RCN2, PARK7, TOMM7, PHPT1, SLC7A6OS, SLC25A3, COX7A2L, VPS25, BTBD6, DAP3, EEF1G, NDUFB2, NDUFA6, E2F5, BSCL2, FEZ2, NDUFA8, CHCHD3, TMEM14EP,
RPL27A, UBE2R2, CIB2, CGREF1, PPP2R1A, MRFAP1, CCNI, NDUFA12, GABARAP, MYL12A, MRPL41, SPG21, COX7A2, COA6, COPZ1, ANKDD1B, NOL7, TIMM9, PAPSS1, SS18L2, RPL39, SETD3, TMA7B, SPAG7, NUDT19,
UQCRHL, ZCCHC17, EIF2B1, NSFL1C, RPL13, BUD31, IFT22, HPF1, SYNGR3, LAMTOR3, UBB, MYL12B, GNG3, ATP1B3, TMSB4X, UBE2L3, OXLD1, FAM162A, YBX1, MTFP1, MPC2, COPS9, FDPS, HMGN3, TAGAP,
BANF1, PFDN2, ZFAS1, CYB561, UQCRB, DYNLL2, RIDA, DYNLRB1, CREB3, PDF, F8A1, CHTOP, AP2M1, CPE, F8A2, DHPS, PSMC3, MED4, GOT2, SPRYD3, PGAP4, MICOS10, MED28, ESD, TUBA1A,
SNRPE, UNC119, ITM2B, TMEM42, RPL22, GABARAPL1, HSBP1, SPTSSA, TERF2IP, CAPNS2, RSL24D1, METTL5, RRP1, CPOX, UNC50, COQ4, ARL16, MOCS2, LYSMD2, DDOST, PPA2, OAZ2, MRPS18C, BLOC1S4, MSRB2,
GCSH, TMEM242, POMP, FUS, POLDIP2, ARPC1A, ACTG1, YRDC, MYL6, MRPL49, UBE2L5, PTMA, SNRNP40, RPS24, EEF1A1P5, PPP1R2B, HMGN1, SEC22A, PPP1R11, BEX1, AKTIP, GLRX3, SAP18

Set: Cortex RNA M22 Module (Darkgreen) PMID26900923
Study: PMID:26900923
